DLG3
Homo sapiens, Harmonizome dataset LINCS L1000 CMAP CRISPR Knockout Consensus Signatures

discs, large homolog 3 (Drosophila). This gene encodes a member of the membrane-associated guanylate kinase protein family. The encoded protein may play a role in clustering of NMDA receptors at excitatory synapses. It may also negatively regulate cell proliferation through interaction with the C-terminal region of the adenomatosis polyposis coli tumor suppressor protein. Mutations in this gene have been associated with X-linked mental retardation. Alternatively spliced transcript variants have been described. [provided by RefSeq, Oct 2009] (NCBI Entrez Gene Database, 1741)

Link: https://ncbi.nlm.nih.gov/gene/1741
Set type: gene perturbation
Association: gene-gene associations by differential expression of gene A following perturbation of gene B
Measurement: gene expression by L1000 assay

Increased expression (250):
ANPEP, OLFM4, SLC4A4, MMP9, CPE, CA2, SLC16A1, TMEM106C, H1-0, ADAMDEC1, CD40, MYBL1, ODC1, LGALS2, DNAJA3, EPCAM, KIF20A, DCXR, ARNT2, CDCA4, CALD1, BIRC3, SI, CYBRD1, PCK1,
NPY, AKR7A2, SLC44A4, PLEK2, EPHX2, SLC3A1, VNN1, REG3A, C1orf115, SLC6A8, CDC20, AKR7A3, TMC5, NVL, CXCL9, REG1A, PPP3CA, NETO2, CLCA1, GINS1, UBR7, KLRB1, CHKB, ACP3, CROCCP2,
CDC42, EHF, NBL1, ABCC4, ITGAE, UTP14A, ALDOB, CDKN2C, PLA2G12A, PRKACB, BANK1, DAD1, TFF1, CDH1, UBE2C, ALDH1A3, DAZAP2, ADRA2A, F2RL1, RNASEH2A, LYZ, CCNA2, STOM, JCHAIN, ADIRF,
IARS2, DCK, EIF5A, CPS1, MMD, RPL10, FABP1, H1-10, ACTL6A, RPA2, TMEM14B, RPS6KA5, PLAAT4, THBS1, MOCOS, GZMA, FXYD2, DMBT1, PDIA3, TMPRSS2, PLA2G4A, TMEM158, IL18, ECI2, RFNG,
PRDX2, CPVL, IFRD2, SOD2, G3BP1, CD320, REG1B, ADH5, GUCY1A1, CLEC10A, ACAT2, NTS, PARP2, FGFR2, RANBP1, DYNLT1, PRKAR2B, FOXF1, SPARCL1, CCNB2, TRMT5, MGAM, CDCA3, POMZP3, HMMR,
XK, ARL6IP1, RAB13, PRPS1, GSTM3, ADI1, SERPINE2, DHRS11, CHMP6, PSRC1, MT1M, HPRT1, CCNE2, IGSF6, ID1, GCK, RACGAP1, IQGAP2, ADA, CHN2, TOM1L1, SSX2IP, TFDP1, GSTO1, ANKS1B,
DIAPH1, GCAT, MEX3D, ALDH6A1, NPR3, BTN3A2, KLF5, NELFE, ZFP36L1, NR5A2, A1CF, PLP2, RPA3, ASB13, SFRP1, CEACAM8, BPHL, CNN3, WT1, PPP3CB, PBLD, THAP12, STEAP1, CDKN3, CLGN,
ENO2, PLA2G7, GANAB, ANP32A, MAP7, APOA1, P4HB, RAD51C, GOLM1, KRT18, MYO1D, SDF2L1, PARP16, DPY19L2P2, GREM1, CD2, RNF144A, BCL11B, TRAPPC3, SLC25A15, NPM3, HYOU1, PPT1, CDC45, GZMK,
APOB, PRSS3, ERI2, MPP1, IL18RAP, RPS5, PTP4A1, CMPK1, APEX1, TXNIP, CASP1, MAT2B, BCL11A, CLC, CLEC5A, PRDX4, MGST3, SRSF7, CXCL10, GUK1, TMPRSS4, CES1, HMGN2, DEFA4, MARCHF8,
GPR171, ASF1B, PBK, THYN1, AMH, UGT2A3, KIF15, CD1E, MT1F, AGTR1, TDP2, EXT1, SLC6A15, NELL1, CKS1B, PRSS21, ZW10, NPRL2, ATF5, UNC13B, AMD1, VANGL1, TEX30, ARG1, KLHL27

Decreased expression (249):
HSPB8, AKR1C2, APOD, TXNDC9, NRCAM, TNNC1, MNAT1, TRIM22, OXTR, ACTC1, UCHL1, TENT5A, KRT23, TCTA, AKR1C1, BAG3, DLK1, THBS2, HOMER1, DST, SPRR3, THBS4, S100A7, PODXL, CAPN6,
PTN, TUBB2B, TTN, FABP7, GNAS, NEFM, LY96, VLDLR, SASH1, S100A11, ARMCX3, PPP1R15A, SWAP70, TACSTD2, DKK1, BHLHE41, CCN2, MEG3, TNFSF10, ALCAM, ACTA1, SIX1, MGLL, TNNT1, CHD7,
KRT13, CRYAB, SEMA5A, LHFPL6, SEC14L1, GADD45A, TPPP3, PELI1, EPS8L2, AQP3, IER5, CKM, CALCA, FZD10, EGR2, ZIC1, MEF2C, HDAC9, EMP1, ME1, IFI27, MYBPC1, LIMCH1, NCOR2, PDE4DIP,
IL6, CYP1B1, KLHL41, CHRNA1, MVP, UCP2, KRT14, LY6D, MYL1, BIN1, ISG20, EIF1AY, TALDO1, EMC2, IFIT3, CD55, SERTAD2, ENAH, HSPB1, KCNJ16, GPRC5A, GRN, CXCL8, SLC35G2, NEDD9,
CLDN10, MUC5B, CYB5R2, POPDC3, GPR137B, DMD, DNAJB6, PMAIP1, TRIM29, FXR1, KRT15, KLF2, P4HA2, ABCA1, CH25H, ETV5, STC1, CLIP3, COMT, EIF5B, SMAD7, RTN2, NES, LRP4, MATN2,
ADGRL2, PUF60, CHAC1, CAPN3, CDKN1A, TMEM176A, CREB3L1, LIF, NAMPT, FILIP1L, CYP4B1, SEL1L3, BAMBI, RAPGEF2, ADM, MPDZ, POSTN, ASCL1, HEATR1, GOLGA8H, FNDC3B, SCGB2A2, RIMBP2, RRAGD, TPBG,
HSPA6, RNH1, SCNN1B, MLLT11, CEMIP, FBXW7, CFH, MBOAT7, EGR3, MYL2, DUSP2, RAB11FIP1, ANK2, IFI44L, TMEM176B, MYC, THSD7A, COQ10B, TPD52L1, TTC9, IFIT1, MAP1A, OSBPL9, TIMP4, SMPX,
SLC38A1, SNHG14, PFDN4, ANKRD10, MAPK6, RGS4, WEE1, FYN, KDM5D, LAMA2, S100A8, TP63, CSRP3, NEBL, NID1, EHD3, CUX1, STK26, S100P, TPM3, KIF1A, SEPTIN10, KANK1, OLFML2A, APBB2,
TRIP6, GAB2, POU2AF1, DDX3Y, SLC2A1, SPRR2B, PLXDC1, BMP7, ATP1A2, TSLIG3A, KLF10, MYH11, MYOT, VSNL1, KLF4, TENM3, ELMO1, UXS1, ECM1, CLIC5, ZMYND8, OLFML3, SOD3, BAG2, TCF4,
KRT6A, EHHADH, CBLB, TNNI1, DCX, MET, ACTN4, CLIC3, SERPINB2, CDH2, EEIG1, CSTB, TSPO, IGF2R, BEX1, DKK2, KLF6, RGS16, CYB5R1, MX1, OAS1, TIPARP, SRPX2, ELF1
